# A549 TOZASERTIB 10NM 24H

Organism: Homo sapiens
Source: Enrichr library Sciplex Drug Perturbation Signatures 2025
Set type: genes differentially expressed after treatment with a drug or compound
Resource: https://jaspar.elixir.no/

Up-regulated or higher (500):
AAK1, ABCC2, ABCC4, ABL2, ABTB3, ACTG1, ACTN4, ACTR2, ADAM9, ADI1, AEBP2, AFDN, AGMO, AGR2, AK1, AKAP13, AKR1B1, AKR1B10, AKR1C1, AKR1C2, ALDH3A1, AMOTL1, ANKRD18B, ANKRD28, ANKRD40,
ANLN, ANXA2, AOPEP, AP1B1, APBA2, APRT, ARHGAP10, ARHGAP12, ARHGAP21, ARHGAP29, ARPC5L, ASAP2, ASPH, ATAD1, ATAD5, ATF7IP2, ATG2A, ATP1A4, ATP1B3, ATP6V0A1, ATXN7L1, AVPI1, B4GALT1, B9D1, BAIAP2L1,
BCAP31, BCAS1, BCL9L, BLVRB, BMP1, BSG, BTN3A3, CABLES1, CALM2, CAND1, CAPN2, CAPNS1, CAPRIN1, CASK, CAVIN1, CBX3, CCND1, CCND3, CCNI, CCNT2, CCT6A, CD320, CD81, CDC42EP4, CELSR1,
CEMIP2, CENPB, CENPP, CENPV, CEP85L, CFLAR, CHD8, CHID1, CHST11, CLASP2, CLOCK, CLTC, CLU, CMIP, CMSS1, CNOT10, CNTN1, COL4A4, COL5A2, COMMD1, COPB1, CORO2A, COX4I1, COX5B, COXFA4,
CPLX2, CPNE4, CPPED1, CST3, CTR9, CTSB, CUEDC1, CUL3, CWC27, CYB5B, CYP24A1, CYRIB, DCAKD, DDX17, DDX5, DEGS1, DENND5A, DENND5B, DHX33, DIAPH2, DIP2B, DLG5, DNAJC9, DNM1, DNM2,
DPY19L4, DPYSL2, DSPP, DST, DUSP4, DUSP5, ECE1, ECHS1, EEF1D, EEFSEC, EFNA5, EGFR, EGLN1, EIF3K, EIF4B, EIF4G3, ELF3, EMP2, EMP3, ENO1, EPHX1, ERC2, EREG, ESYT1, ETV3,
EXOSC2, EXOSC4, FADS2, FAM120B, FAM174C, FBXL20, FBXL5, FDFT1, FDPS, FGFR1, FHIT, FLNA, FLNB, FLRT3, FN1, FOXK2, FRMD5, FSTL3, FTL, G3BP1, GALNT15, GAPDH, GCFC2, GCLM, GGT7,
GIPC1, GLIS3, GNAI1, GNAS, GOLGB1, GON4L, GOSR1, GPAT3, GPATCH8, GPR39, GPRC5A, GPX2, GTF2IRD1, GYS1, HADHA, HEATR1, HERC4, HGD, HIBADH, HIF1A, HINT1, HMGCR, HMGCS1, HNRNPD, HSP90AB1,
HSPB1, HSPG2, HSPH1, HUWE1, ICE2, ILF3, ITGA3, ITGB5, ITPK1, ITSN1, JOSD2, JUND, JUP, KCTD3, KDELR2, KDM5A, KIF3C, KRT18, KRT7, KRT8, KRT81, KTN1, KYAT1, LACTB2, LAMA5,
LAMP1, LAPTM4B, LARGE1, LARP1, LARP4, LASP1, LCLAT1, LCOR, LDAH, LDLR, LHFPL2, LIMD1, LMAN1, LMNA, LOC112694756, LPIN1, LPP, LRIG1, LSAMP, LY6E, MACF1, MAML2, MAML3, MAP1B, MAP3K14,
MAP4, MAP7, MARF1, MAX, MBNL2, MCTS1, MDM2, MECP2, MED15, MEF2A, MEGF9, METTL15, MFHAS1, MINDY2, MKLN1, MMAB, MPDU1, MPG, MPRIP, MRTFA, MSRB3, MTA3, MTCL2, MYADM, MYEOV,
MYH9, MYOF, NAA25, NBEAL1, NCBP1, NDC1, NDRG1, NDUFB6, NDUFS1, NEB, NECTIN2, NEDD8, NHERF1, NLGN4Y, NOTCH2, NPEPPS, NQO1, NRCAM, NSUN4, NUP62, OSBPL8, OSGIN2, OXA1L, P4HB, PA2G4,
PACS1, PACSIN2, PAK4, PARD6B, PARK7, PBRM1, PCDHB11, PCDHB16, PCNX4, PDK4, PDSS2, PERP, PFKP, PFN1, PGGT1B, PGPEP1, PGRMC2, PHLPP2, PKM, PLCE1, PLEC, PLEKHA7, PLP2, PLXNA2, PNPLA6,
POFUT3, POLR1D, POLR2L, POTEF, PPFIBP1, PPP1R12A, PPP1R3B, PPP1R9A, PPP2R1B, PRAG1, PRIM2, PRKCE, PRKCZ, PRNP, PROCR, PRSS23, PSME4, PTBP2, PTGR1, PTMS, PTPN14, PTPRJ, PTRH2, PTTG1IP, RAB10,
RAB22A, RACGAP1, RAD51B, RARB, RBCK1, RBM15, RBM47, RBPMS, RDH10, RERE, RIC8A, RIMKLB, RNASE3, RNF213, RNF43, RPAIN, RPF2, RPH3AL, RPL18, RPL19, RPL31, RPL35, RPS12, RPS19, RPS20,
RPS29, RPS3, RSBN1L, RTN4, RUVBL2, S100A10, S100A4, S100A6, SANBR, SAP130, SARAF, SASH1, SBF2, SCD, SDC1, SEPTIN9, SERINC5, SETX, SFMBT1, SFRP1, SFTPA2, SIPA1L3, SKA2, SLC17A5, SLC20A1,
SLC25A3, SLC35B2, SLC35F3, SLC36A4, SLC38A9, SLC3A2, SLC7A5, SLF2, SLFN5, SLIT3, SLX4IP, SMG9, SMYD3, SNRPD3, SPICE1, SPTAN1, SQLE, SRI, SSR4, SSRP1, STAT1, STK24, STX1A, STX8, SUCO,
SYNE2, SYT1, TADA3, TAF15, TANC1, TASOR2, TBC1D16, TBC1D5, TCF20, TENT4B, TENT5A, TEX10, TFCP2, TFDP1, TGM2, THUMPD2, TIMM13, TM4SF20, TMED3, TMEM123, TMEM59, TMEM65, TMSB4X, TNFRSF10B, TNS3,
TOB1, TOMM7, TPI1, TPM3, TPM4, TPR, TRAP1, TRIM28, TRIQK, TRMT1L, TSR1, TTC1, TTYH3, TUBA1B, TUBB4B, TUBGCP3, TXNRD1, UACA, UBB, UBE2H, UBR5, UBTF, UGDH, ULK4, USP24,
USP4, USP8, VCL, VDAC2, VPS72, WDR83OS, WEE1, WWTR1, XRCC5, YTHDC1, YWHAZ, ZBTB1, ZC3H8, ZFAND5, ZFHX3, ZFP36L1, ZNF148, ZNF235, ZNF251, ZNF280D, ZNF566, ZNF609, ZNF655, ZNF710, ZNF782

Down-regulated or lower (498):
ABCC3, ABHD2, ABLIM1, ACBD6, ADAM17, ADNP, AHNAK2, AKAP12, AKAP9, AKT3, ALDH1A1, ALG8, ANAPC11, ANK3, ANKFY1, ANKRD17, AP1G1, APBB2, APP, ARHGAP26, ARHGEF28, ARID1B, ARID2, ARID4B, ARMH3,
ASPM, ASXL2, ATAD2, ATAD2B, ATP5F1E, ATP8B1, ATP9A, ATXN2, AVL9, AXL, BABAM2, BAZ1B, BCLAF1, BICC1, BICD1, BMPR1B, BMPR2, BRAF, BRD4, BRWD1, C1RL, C2CD5, CA12, CACNA1D, CALD1,
CALR, CAMKMT, CCAR1, CCDC6, CCNYL1, CEACAM6, CENPE, CENPF, CEP112, CERS6, CFDP1, CHN1, CHPT1, CLASP1, CLTA, CMTM8, CNOT2, CNTNAP3, CNTNAP3B, COBL, COG5, COL4A5, COP1, CPEB4, CPLANE1,
CPT1A, CSE1L, CSGALNACT1, CSNK2A2, CSTPP1, CUL1, CUX1, DDX6, DEAF1, DECR1, DHRS3, DIAPH1, DIDO1, DLG1, DNAAF9, DNAH14, DNAJB14, DNMBP, DOCK5, DPP8, DPY19L3, DSG2, DYNC1H1, ECI1, EEF2,
EIF1AX, EIF3M, EIF4A1, ELL2, ENAH, EP400, EPAS1, EPS8, ERC1, ERGIC1, ERO1A, ESYT2, ETFA, EXOC4, EXT1, FAF2, FAM107B, FAM120A, FAM168A, FAM177A1, FARS2, FAU, FBXO11, FBXO17, FBXO42,
FER, FGB, FGG, FILIP1, FOXP1, FRMD3, FTH1, FTO, FUS, GATAD2A, GBE1, GCC2, GDNF, GFPT1, GIGYF2, GLG1, GLS2, GLYR1, GMDS, GNAQ, GNPDA1, GPCPD1, GRB2, GRIN2D, GSE1,
GSK3B, GTF2I, GTPBP4, H3-3B, HACD3, HDAC8, HDGF, HERC1, HNRNPA1, HNRNPL, HS2ST1, HSD17B11, HSP90AA1, IARS1, IGF2BP2, IGF2BP3, IGFBP3, IGSF1, IQCJ-SCHIP1, ITFG1, ITFG2, ITGB4, ITPA, ITSN2, JMJD1C,
KANSL1, KANTR, KCMF1, KDM1A, KDM2A, KDM4B, KHDC4, KHSRP, KIAA0319, KIF13A, KIF13B, KMT2A, KMT2C, KRCC1, KRTAP11-1, KYNU, LAMB1, LARP4B, LDLRAD4, LGR4, LIMCH1, LLGL2, LMBR1, LMTK2, LNPEP,
LPCAT3, LPGAT1, LRRFIP1, LRRFIP2, LRRK2, MAGT1, MAP2K1, MAP3K13, MAP4K3, MAP4K4, MAPK1IP1L, MARCHF7, MBD5, MBNL1, MCFD2, MCU, MED13, MED29, METTL16, METTL8, MFAP1, MFF, MGLL, MGME1, MKI67,
MLPH, MORC4, MPHOSPH9, MRPS18B, MTCH2, MTCL1, MTUS1, MUC5AC, MUC5B, MYH10, MYO10, MYO18A, MYO1B, MYO1D, MYO5A, N4BP2L2, NAA50, NCKAP5, NCOA1, NCOA2, NCOA3, NCOR1, NEDD4, NEDD4L, NEK9,
NEO1, NFATC2IP, NFATC3, NFX1, NIBAN2, NINL, NNMT, NOP53, NPAS2, NRG1, NRIP1, NRP1, NSD3, NUCKS1, NUP153, NUP160, NUP98, OGA, OPHN1, ORC3, OSBPL10, OSMR, PAFAH1B1, PALLD, PANK2,
PAPOLA, PAPPA, PAWR, PCCA, PCDH9, PCED1B, PCGF5, PDE10A, PDE3A, PDE4D, PDE7A, PDE8A, PDIA3, PDLIM5, PDXDC1, PHACTR4, PHC3, PHIP, PHKB, PHLPP1, PICALM, PIP4K2A, PITPNA, PKN2, PLAUR,
PLCH1, PLD5, PLEKHA5, PLEKHA6, PMEPA1, PNISR, POGZ, POLE, POLR1A, POU2F1, PPM1G, PPP2CB, PPP2R2A, PPP2R3C, PPP2R5A, PPP4R3A, PRDX1, PRKCSH, PRKD3, PRKDC, PRPF3, PRR11, PRRC2C, PSEN1, PTBP3,
PTK2, PTPRK, PUM2, PUM3, R3HDM2, RAB1A, RAB3GAP2, RAB5A, RABEP1, RAD9A, RALGAPA1, RALY, RAP1B, RARRES1, RASA2, RB1, RBM39, RBM6, RC3H1, RC3H2, RCC2, REPS1, RHOBTB1, RHPN2, RNASE1,
RNF145, RNF19A, RPL15, RPL26, RPL28, RPL3, RPL5, RPL8, RPLP1, RPS27A, RPS4X, RPS5, RPS6, RPS8, RTTN, SAMD8, SCAPER, SCMH1, SCN8A, SCN9A, SDCCAG8, SENP5, SEPTIN6, SESTD1, SETD5,
SF3B3, SFSWAP, SFT2D2, SGCE, SH2D4A, SH3D19, SH3KBP1, SH3RF1, SH3RF2, SHANK2, SIK3, SIL1, SIN3A, SLC22A3, SLC23A1, SLC25A2, SLC33A1, SLC38A1, SLC38A2, SLC39A11, SLC45A4, SMAD3, SMIM44, SMURF2, SNAP25,
SND1, SNX14, SP3, SPAG9, SREBF2, SRGAP1, SRRM2, ST3GAL5, ST6GAL2, STAMBP, STAT3, STK38, SUMF1, SUPT16H, SUZ12, SYMPK, TACC2, TAF1, TALDO1, TANC2, TANK, TAPBP, TATDN1, TBC1D22A, TBC1D8,
TBL1X, TCF12, TCF7L2, TCP11L1, THOC2, THRB, THSD4, THSD7A, TLK1, TLK2, TM4SF1, TM4SF4, TM9SF4, TMEM267, TMEM87A, TNRC6A, TNRC6B, TOP1, TOP2A, TP63, TPCN1, TRAF3, TRAPPC9, TRERF1, TRIM37,
TRIO, TSC22D1, TSPAN14, TSPAN4, TTC8, TTLL10, TUBA1C, TUBD1, TUBGCP5, TXNDC12, UBAC2, UBAP2, UBE2D2, UBE2E1, UBE3C, UBR3, UNC13B, UNK, USP32, USP34, USP36, USP48, USP53, VCAN, VEZT,
VIM, VMP1, VPS13D, VPS35L, WAPL, WDFY1, WNK1, WSB1, WWOX, XRRA1, YTHDC2, YWHAQ, ZBTB7A, ZC3H14, ZCCHC7, ZDHHC21, ZFAND3, ZFYVE9, ZMYM2, ZNF652, ZSWIM6, ZSWIM7, ZZEF1
